LJP008 HT29 24H-entinostat-10
Homo sapiens, Enrichr library LINCS L1000 Chem Pert

Set type: genes differentially expressed after treatment with a drug or compound
Resource: https://clue.io/

Up-regulated or higher (139):
ABCA1, ADA, ADAM10, ADCY9, ALDOC, ASPH, BEX1, BEX3, BLVRA, BTG1, CACNA2D2, CADM1, CALD1, CAV1, CCNG2, CD24, CDH3, CDKN1A, CEBPA, CEMIP2, CES1, CHGB, CP, CRABP1, CSRP1,
CTNNB1, CTSB, CTSL, DAPK1, DBN1, DEGS1, DMXL2, DNAJC12, ENAH, EPHX1, EXOSC4, FADS1, FN1, FOXO3, FOXO4, FRZB, FZD7, GALT, GDF15, GLRX, GNB5, GPNMB, GPR161, GSTM3, GYG2,
H1-2, H2AC6, HSPB1, IDH1, IFI6, INA, INHBA, INSIG1, ISG15, JAG1, JARID2, JUND, KLF10, L1CAM, LBH, LGMN, LIPA, LPCAT1, LTA4H, MAOA, METRN, MID1, MLF1, MMD, MMP9,
MT1X, MT2A, MTSS1, MXI1, MYO1B, NDRG1, NEU1, NIPSNAP1, NUPR1, OSTM1, P4HA2, PALLD, PCSK1N, PFN2, PLAU, PMEPA1, PRAME, PRKAR2B, PRSS23, PXDN, QPRT, RB1CC1, RBP1, RETREG1, RHOBTB3,
RIMS3, RNASE1, SAT1, SC5D, SCAND1, SCD, SCGB2A1, SCPEP1, SDC2, SDCBP, SELENOP, SLC26A2, SLC2A3, SLC39A6, SNAI2, SNN, SPTSSA, SQSTM1, STC1, STOM, STXBP1, SUN1, SYT1, TBC1D16, TFAP2B,
TGFBI, TKT, TMEM135, TNC, TNNT1, TOX, TRD, TRDV3, TSPAN4, TUBA1A, VAT1, VLDLR, WDTC1, YPEL5

Down-regulated or lower (99):
FOSL1, CEACAM5, GLRX2, NUP62, HPGD, LMO4, MCM2, CYP2E1, QDPR, SCUBE2, CCND2, MYO5C, MCCC2, SNRPB, MEIS2, BHLHE41, MSMB, TSPAN8, MRPS35, TFF1, KLK11, HLA-DQA1, COL1A1, LPAR1, S100A12,
SLIT2, IL1RN, ARAP2, CYP3A5, TYMS, SCEL, NXT1, GINS2, FERMT1, PLBD1, CDKN2A, GPR171, DMD, TMPRSS11E, CDC25A, MCM3, POLE2, FA2H, TM4SF4, PXMP2, ALDH5A1, KLK13, TCF4, MSLN, USP14,
NR1H2, DERA, EFEMP1, SLC27A2, MAPK13, SASH1, SPINK1, CD48, SMAGP, GATM, MYRF, ANXA10, DENND2D, GJA1, PMP2, LTF, LY6D, KLK10, KRT13, FGFR3, FCER1A, NR2F2, ATP10B, UGCG, MCM5,
COL6A1, MECOM, CCNA2, FBN1, KLK6, PTPRZ1, NIBAN1, DPH2, TACSTD2, GZMB, HOPX, AUTS2, PPIF, DNAJC9, TLCD3A, P4HTM, RGS1, MYB, MAP3K5, PCLAF, BLNK, EPN2, SLC35F2, MAL
